Organism: Homo sapiens
Source: Harmonizome dataset Tahoe Therapeutics Tahoe 100M Perturbation Atlas
Set type: drug perturbation
Association: gene-drug perturbation associations by differential expression of gene following drug perturbation
Measurement: gene expression by RNA-seq

Increased expression (100):
PCBP2, HSP90B1, FAM20C, SMAD3, NAV2, HIVEP2, P4HB, EEF2, GRB10, SIPA1L1, APLP2, INTS6, MAP4K4, DOCK5, FNDC3B, MYC, HNRNPA1, ABTB2, PHLDA1, MCL1, UBR5, GPRC5A, ATXN1, ABL2, UBC,
SOD2, MYH9, HSP90AB1, GALNT18, EFNA5, PPFIBP1, SDK1, ADAMTS14, NDRG1, COL7A1, TGFB1, PRELID2, HNRNPA2B1, ZSWIM6, PKM, FLNB, EGFR, HNRNPC, AADAC, TBC1D8, FHIP1A, TGM2, ZNF638, GBE1, MYOF,
KCNMA1, PIAS2, SEPTIN9, NFAT5, PDIA3, AGAP1, RUNX1, DSCAM, DCBLD2, SPSB1, TUT7, TRIO, NABP1, JUN, ACTN4, PPP1R15A, DYNC1H1, GFPT2, HUWE1, ANKRD36, PDLIM5, CTNNA1, LAMC1, SHB, PLOD2,
HSP90AA1, FBXL13, GLS2, LOXL2, PABPC1, COPA, SERPINE1, STK38L, NPTN, BRD2, SLC4A7, SFPQ, ZMIZ1, SOS1, GPATCH2L, ASPH, CRIM1, CTBP2, TOP1, BIRC3, MAML3, ASCC3, CALU, FLNA, SRP54

Decreased expression (100):
FN1, TMSB10, PDE4D, NAMPT, GAPDH, DPYD, CD55, OSMR, VIM, NRG1, FTL, TFPI2, PTPN12, TIMP1, PTMA, HSPA5, S100A6, TPT1, HIF1A, SERPINE2, CXCL8, STC1, LTBP1, PSD3, EIF1,
GLCCI1, CYP1B1, IER3, RPS19, RPLP1, MECOM, ANK3, ABCA1, AKAP12, TMSB4X, PRRX1, RAB27B, RAI14, DNAJC1, IGFBP3, RPL34, RPS6KA3, ZMYND8, RPL35A, ITGA2, PTGIS, NRP1, ABCA6, RPS21, CDCP1,
PTGS2, S100A10, CLMP, RPL36, LRRFIP1, ZEB2, PGK1, CDK14, CSGALNACT1, TRPS1, RALA, MTSS1, MEF2A, VRK2, SCD, NPC1, APBB2, RPL32, TM4SF1, SLC38A1, AOPEP, RPLP2, RPS29, SYT1, CAMK1D,
CDH13, SOX4, SNX9, ITGB3, RASSF8, IL1B, COXFA4L3, BMERB1, TMEM131, TPM4, RUNX2, GPCPD1, GCC2, CP, STXBP5, RPS13, RPS24, JMJD1C, SAMD9, ETV6, IFI6, SRGAP1, LOX, PITPNC1, HLA-B

Gene set: Ropivacaine (hydrochloride monohydrate)_NCI-H1792
Ropivacaine (hydrochloride monohydrate) perturbation in NCI-H1792 cell line (Tahoe Therapeutics)
